Gene list: RRAGD
Species: Homo sapiens
Database: Harmonizome dataset CM4AI KOLF21J CRISPRi Gene Perturbation Atlas
Description: Ras-related GTP binding D. RRAGD is a monomeric guanine nucleotide-binding protein, or G protein. By binding GTP or GDP, small G proteins act as molecular switches in numerous cell processes and signaling pathways.[supplied by OMIM, Apr 2004] (NCBI Entrez Gene Database, 58528)
Set type: gene perturbation
Association: gene-gene perturbation associations by differential expression of gene A following perturbation of gene B
Measurement: gene expression by RNA-seq

Increased expression (222):
HTR6, HBA1, APOA2, EPHX4, DMRTC1B, OLFM4, GABRA6, GYPB, NUGGC, SLC39A5, GSTM5, CRISP1, PARP3, GPR55, BSND, PCDHB6, HGD, OR2B6, CASP4, GRXCR2, PCDHGB3, SLC39A4, CYP4F12, CELA1, CLCN1,
FAM9B, ZNF804B, SLC10A5, KRTAP5-2, EMCN, ERAP2, BTBD16, NPR3, LGALS2, BMP3, OCSTAMP, MEIKIN, DPPA3, TCP11, RFX6, TREML1, CRYGN, OXT, BHMT2, ABRA, TNFRSF13B, PNMA6F, TYROBP, STX11, MLN,
ABCC11, ADRB3, TMEM40, DOK2, OR9H1, HTR3C, YIPF7, UNC93A, RPS21-DT, CD8B2, CALHM4, CFAP157, ALPG, H1-6, IRAG2, SULT1B1, MT4, DYNAP, ARMC12, FAM131C, PANX3, C4orf17, PCDHB11, MAP1LC3C, ATP13A4,
FPR1, P2RY6, TMPRSS11F, SLC6A18, AMBP, OR8D4, STARD6, GTSF1, FOXI2, SCRT2, LRIT3, CYP3A4, IDO2, FCGR2B, SCN10A, EGFLAM, PAGE4, TPPP3, IGFBP1, GP1BB, CDH17, DLX6, PRSS54, PRH2, DND1,
PSG5, TMIGD2, LYPD5, RBBP8NL, ERVV-1, LCN1, ITGA10, CTXN2, TAF7L, MAB21L1, CD53, F2RL3, FAM209B, CXCR6, ETNPPL, GRK1, FAM135B, HCRT, EBLN1, CHIT1, OXGR1, CD80, DCST2, CLEC18B, GOLGA8J,
ADAM20, TAS2R46, ANGPTL5, OR52N2, IL33, MYOZ2, CFI, NEUROD2, PHOX2A, ZC3H11B, ITGA8, IRX1, ADRA1B, MB, SHISA3, HPGDS, LMX1B, LRRN4, FKBP1C, MSLN, DAOA, TEX35, ATP6V0D2, LRRC39, LRRC31,
CLCNKB, ANKRD61, PLEKHD1, GDPD3, TPBG, MCTP1, INSYN1, IRF4, SLC22A8, IRF7, AKR1D1, FBXO16, DCDC2B, LMO1, RSPO2, HHIPL1, KIF19, C11orf96, UCKL1, RFX1, HDAC8, ZNF615, SRP68, MAP4K1, UBOX5,
ZC3H13, EDNRA, ZNF233, L1TD1, TMEM41A, RAD9B, ZBED5, CXXC5, RUFY4, CHRNA6, INPP5K, SDF2L1, SLA2, RTBDN, HEY2, WDFY3, HGSNAT, ING2, SH3KBP1, BAIAP2L2, REXO1, PODXL, SH3BP1, NRF1, TRIM47,
NPY, SDR42E1, ISCU, ARL11, ELL3, METTL25B, RAPGEF2, MDH1, PPM1H, PTK7, TCF7L1, YIPF5, MYO5C, TTC5, LAMTOR1, RBM3, DARS1, CPAMD8, SEPTIN2, ANTXR1, CCDC57, SPAG1

Decreased expression (97):
- OTOA (otoancorin)
- GJA9 (gap junction protein alpha 9)
- LRRC10B (leucine rich repeat containing 10B)
- CDK15 (cyclin dependent kinase 15)
- TMC2 (transmembrane channel like 2)
- LHX6 (LIM homeobox 6)
- SGCG (sarcoglycan gamma)
- LKAAEAR1 (LKAAEAR motif containing 1)
- TRAF3IP3 (TRAF3 interacting protein 3)
- SP100 (SP100 nuclear body protein)
- UCP3 (uncoupling protein 3)
- ADGRE3 (adhesion G protein-coupled receptor E3)
- CAPN9 (calpain 9)
- LEKR1 (leucine, glutamate and lysine rich 1)
- GDF3 (growth differentiation factor 3)
- CNTFR (ciliary neurotrophic factor receptor)
- FCMR (Fc mu receptor)
- MYH15 (myosin heavy chain 15)
- PCDHA7 (protocadherin alpha 7)
- CES3 (carboxylesterase 3)
- INHBC (inhibin subunit beta C)
- ARHGAP20 (Rho GTPase activating protein 20)
- MUC19 (mucin 19, oligomeric (gene/pseudogene))
- DGCR6 (DiGeorge syndrome critical region gene 6)
- PCDHGA1 (protocadherin gamma subfamily A, 1)
- PLA2G5 (phospholipase A2 group V)
- PSKH2 (protein serine kinase H2)
- TTC29 (tetratricopeptide repeat domain 29)
- AQP3 (aquaporin 3 (Gill blood group))
- PRSS38 (serine protease 38)
- AKNAD1 (AKNA domain containing 1)
- ARHGEF37 (Rho guanine nucleotide exchange factor 37)
- CCDC178 (coiled-coil domain containing 178)
- AKR7A3 (aldo-keto reductase family 7 member A3)
- FOSL2 (FOS like 2, AP-1 transcription factor subunit)
- PCDHA4 (protocadherin alpha 4)
- TIMMDC1 (translocase of inner mitochondrial membrane domain containing 1)
- DIABLO (diablo IAP-binding mitochondrial protein)
- GABRA3 (gamma-aminobutyric acid type A receptor subunit alpha3)
- YIPF4 (Yip1 domain family member 4)
- SPICP3 (Spi-C transcription factor pseudogene 3)
- ADAMTS4 (ADAM metallopeptidase with thrombospondin type 1 motif 4)
- ZNF723 (zinc finger protein 723)
- CNKSR3 (CNKSR family member 3)
- CTNNB1 (catenin beta 1)
- MAPRE1 (microtubule associated protein RP/EB family member 1)
- WIF1 (Wnt inhibitory factor 1)
- HSF2BP (heat shock transcription factor 2 binding protein)
- HIF1A (hypoxia inducible factor 1 subunit alpha)
- ILDR2 (immunoglobulin like domain containing receptor 2)
- DPF3 (double PHD fingers 3)
- RSPH14 (radial spoke head 14 homolog)
- ZNF774 (zinc finger protein 774)
- FRAT1 (FRAT regulator of Wnt signaling pathway 1)
- DNAAF5 (dynein axonemal assembly factor 5)
- DCDC2 (doublecortin domain containing 2)
- JAZF1 (JAZF zinc finger 1)
- YIF1B (Yip1 interacting factor homolog B, membrane trafficking protein)
- AHRR (aryl hydrocarbon receptor repressor)
- KDELR3 (KDEL endoplasmic reticulum protein retention receptor 3)
- CD164L2 (CD164 molecule like 2)
- LAMA4 (laminin subunit alpha 4)
- REEP1 (receptor accessory protein 1)
- HPN (hepsin)
- UBXN8 (UBX domain protein 8)
- ZBTB33 (zinc finger and BTB domain containing 33)
- PSMB6 (proteasome 20S subunit beta 6)
- PDPK1 (3-phosphoinositide dependent protein kinase 1)
- TTC13 (tetratricopeptide repeat domain 13)
- SH3BP5 (SH3 domain binding protein 5)
- MINAR1 (membrane integral NOTCH2 associated receptor 1)
- CREBBP (CREB binding lysine acetyltransferase)
- ZPR1 (ZPR1 zinc finger)
- EXOSC6 (exosome component 6)
- H2BC26 (H2B clustered histone 26)
- KLHL20 (kelch like family member 20)
- ARSA (arylsulfatase A)
- PPARA (peroxisome proliferator activated receptor alpha)
- SLC47A2 (solute carrier family 47 member 2)
- RMC1 (regulator of MON1-CCZ1)
- OGDHL (oxoglutarate dehydrogenase L)
- LRFN4 (leucine rich repeat and fibronectin type III domain containing 4)
- KAT14 (lysine acetyltransferase 14)
- TXNDC15 (thioredoxin domain containing 15)
- STYX (serine/threonine/tyrosine interacting protein)
- CEP135 (centrosomal protein 135)
- BANK1 (B cell scaffold protein with ankyrin repeats 1)
- PRKCQ (protein kinase C theta)
- WASHC5 (WASH complex subunit 5)
- INTS4 (integrator complex subunit 4)
- GLI3 (GLI family zinc finger 3)
- RBMXL1 (RBMX like 1)
- NPTX1 (neuronal pentraxin 1)
- ALG11 (ALG11 alpha-1,2-mannosyltransferase)
- MRPS24 (mitochondrial ribosomal protein S24)
- CGREF1 (cell growth regulator with EF-hand domain 1)
- TRMT5 (tRNA methyltransferase 5)
